Set: LJP007 HT29 24H-pazopanib-10
Species: Homo sapiens
Database: Enrichr library LINCS L1000 Chem Pert
Set type: genes differentially expressed after treatment with a drug or compound
Resource: https://clue.io/

Up-regulated or higher (41):
PENK, PSAT1, IGL, JAG1, FKBP11, ETNK1, MAPKAPK5, EIF4EBP1, CLIC4, TPD52, RCN1, PSMB8, OAS1, ALDH1A1, PHGDH, CXCL13, UCHL1, MARCKS, IGKC, EFS, TSPAN8, IGKV4-1, TBC1D4, GPX1, HCP5,
AGR2, POU2AF1, IGHM, IGKV1-5, FRZB, STEAP1, NRN1, ASNS, SEPTIN10, SEL1L3, PPIC, HSD17B11, CKAP4, CLCA1, MUC4, CEACAM6

Down-regulated or lower (24):
- GPR37 (G protein-coupled receptor 37)
- KLK11 (kallikrein related peptidase 11)
- KLK6 (kallikrein related peptidase 6)
- AUTS2 (activator of transcription and developmental regulator AUTS2)
- PSMD4 (proteasome 26S subunit ubiquitin receptor, non-ATPase 4)
- SCYL3 (SCY1 like pseudokinase 3)
- KANK1 (KN motif and ankyrin repeat domains 1)
- PIGB (phosphatidylinositol glycan anchor biosynthesis class B)
- S100A8 (S100 calcium binding protein A8)
- KLK5 (kallikrein related peptidase 5)
- AKR1C3 (aldo-keto reductase family 1 member C3)
- LOC81691
- IGFBP5 (insulin like growth factor binding protein 5)
- CTSV (cathepsin V)
- PMM2 (phosphomannomutase 2)
- CADM1 (cell adhesion molecule 1)
- GALC (galactosylceramidase)
- PPL (periplakin)
- S100A12 (S100 calcium binding protein A12)
- GREB1 (growth regulating estrogen receptor binding 1)
- TPD52L1 (TPD52 like 1)
- CSRP2 (cysteine and glycine rich protein 2)
- PCDH7 (protocadherin 7)
- COL1A2 (collagen type I alpha 2 chain)
